Organism: Homo sapiens
Source: Enrichr library LINCS L1000 CRISPR KO Consensus Sigs
Set type: genes differentially expressed after knockdown, knockout, mutation or overexpression of the named gene
Resource: https://maayanlab.cloud/sigcom-lincs/#/Download

Up-regulated or higher (246):
PALLD, PKP3, LPAR6, YBX3, SIGLEC15, NEBL, IL1RN, PIP5K1B, HEPH, G0S2, CD200, KDM5D, CD38, YWHAE, HLA-DQA1, ACADM, NT5E, RIOK3, ALOX5, AZIN1, BCR, LYN, CDK14, SERPINB5, ALDH1A3,
KRT15, ELF3, TPM4, F13A1, PROM1, CCNG2, CIAO3, GJA1, S100A7, ANXA3, AZGP1, SPINT2, CAMP, DEPTOR, HS3ST1, SLC25A46, RCBTB2, PPBP, PSD3, SPRR1B, SYK, PERP, TRIM29, KRT6A, CLDN3,
TMC5, LMO4, TPM2, ESRP1, VAV3, ID4, SFRP4, ITGAM, ALDH1A2, RHOB, SERINC5, NR1D2, SRGN, EFNB2, DLGAP5, CYP1B1, TTN, INHBA, S100A8, ANKRD28, FXYD3, DNAJC15, KRT19, HHEX, NID2,
EGR3, EPCAM, KLK10, ALDH5A1, ZNF423, CSTA, AKAP1, CXCL1, AOC1, S100A12, CD93, TCL1A, CEACAM5, COG5, RPS4Y1, BMX, MYBPC1, YPEL1, TFF1, LYZ, CLIC5, RAB25, MYOF, PRKD1, WNT2,
NDUFA5, CXCL5, ABHD10, CCN2, STEAP1, KLK11, FCGRT, CEACAM6, CD9, SH3YL1, AEBP1, LRRC8B, LGR5, EAF2, CEACAM1, SDHAF3, TERF2, NTRK2, SERPINB1, FAM171A1, SUCLA2, PTPRO, LEFTY1, SAT1, TBC1D9,
PLS1, KRT23, CTSZ, DLD, PHYH, EMP1, GPX1, ADI1, MYB, S100A9, DNTT, CXCL3, GLUL, CSGALNACT1, GPRC5A, DPEP1, TACSTD2, PGGHG, TMEM168, RARRES1, B4GALT6, SPRR3, USP25, BMP6, CRK,
ZFP36L2, AGPAT5, TMPRSS4, RBP4, GCA, BHLHE41, LGALS4, ZBTB18, CEACAM7, EIF5A, S100P, CAPZA2, LCN2, VTCN1, ANXA1, SULF1, COBLL1, SCN3A, FHL1, EIF1AY, FOXC1, PCYOX1, CEMIP, ALCAM, KLHL24,
GABRP, SLC16A1, MME, FGFBP1, CSF2RB, SLC5A6, CCL18, NFAT5, FZD5, GPSM2, CAV2, SLN, MYL2, CEP55, CXCL8, RB1, SCUBE2, IPO7, FERMT1, GCNT3, KLK6, NAMPT, FBP1, KLF2, DSP,
CRNN, MTUS1, CYP26A1, PTPRE, DIP2C, RUBCNL, MZB1, B3GNT2, PI3, MMP12, CYBB, FRMD4B, SIRT3, BCL2A1, MYH2, EFEMP1, SERPINB9, MEF2C, ARPP19, IGFBP5, RFC5, TMPRSS2, GPD1L, ARMCX2, MALL,
CTSS, ECT2, ADD3, S100A14, MYO5C, RGCC, AQP9, CCR1, KDM7A, MMP7, CKS2, PDE4B, SLC39A4, OLFM4, CHST15, PDP1, FKBP1B, COX7A1, NT5C2, LTF, TMEM100

Down-regulated or lower (245):
ABCB6, ABHD4, ABHD6, ACKR1, ACP2, ADARB1, ADGRG2, AMDHD2, APOD, AQP3, ARHGAP15, ARHGEF40, ASPA, ATP5F1E, ATP5ME, B3GAT3, BCHE, BEX1, BEX3, C3, C4BPA, CACNA2D2, CADM1, CBS, CCL19,
CCL5, CCNF, CCR7, CD63, CD7, CD70, CDH6, CERK, CFB, CHGB, CHKA, CHN2, CHST1, CLGN, CLU, CNPY2, CNPY3, CNR1, COL9A3, CPB1, CPVL, CST7, CTSA, CTSW, CXCL10,
CXCL14, CXCL9, CYP2J2, CYP4B1, DAAM2, DAXX, DCLK1, DEGS1, DLC1, DLK1, DNAJA3, DNAJC12, DPEP3, DUSP2, EDF1, ELOB, EMX2, ENPP1, EXOSC4, FCMR, FEZ1, FGG, FKBP11, FNBP1, FOLR1,
FZD2, G6PD, GALNT14, GALNT2, GGT1, GNAS, GPM6A, GPNMB, GPR171, GPX3, GRIA2, GSTA1, GTPBP2, HCFC1R1, HLA-DMA, HLA-DQB1, HMGN3, HOPX, HOXC10, HSP90AB1, HSPB8, IER5, IGF2BP3, IGHMBP2, IKBKE,
IL32, INA, IRS2, IRX5, ITGB2, ITK, ITM2A, KCNE4, KCNK3, KLRB1, L1CAM, LAMA5, LAP3, LAPTM4B, LDOC1, LGALS1, LGALS3BP, LIMCH1, LSM5, LY6E, LYPD1, MAD2L1BP, MAGEA12, MAGEA3, MAGEA6,
MAGED2, MAP7, MAPKAPK5, MAST4, MEA1, MEIS1, MFAP4, MGLL, MICALL1, MUC16, NCDN, NEFM, NELL2, NEUROD1, NFKBIE, NKG7, NKX2-2, NMNAT2, NNMT, NOAZFP, NPTX2, NUPR1, NVL, OBSL1, OLFM1,
OLFML2A, OSBPL10, PCDH17, PCSK1, PCSK6, PDE4D, PDGFC, PDGFD, PDZD2, PEA15, PEG10, PGRMC2, PI4KB, PIGT, PIK3CD, PKM, PLAAT4, PLAT, PLIN2, PLK2, PLXND1, PPIF, PPOX, PQBP1, PRDX2,
PRDX6, PSMA7, PSMB4, PTGDS, PTN, PURA, PVALB, PXDC1, QPRT, QSOX1, RBPMS, REEP1, RET, RFTN1, RGS1, RGS16, RNASE1, RNF4, ROBO1, RPN2, RTN2, RUNX3, SCARB2, SCG2, SCG5,
SCGN, SEC24D, SERPINI1, SEZ6L2, SF3B5, SFTPC, SFTPD, SGCE, SLC20A1, SLC29A1, SLC2A1, SLC34A2, SLC35G2, SLC38A1, SLC75A1, SLCO3A1, SNAP25, SOHLH2, SPINK2, SPOCK2, SPRED2, SST, STAB1, STK10, STUB1,
SUPV3L1, TACC3, TAP1, TBCC, TENT5A, TESC, TMED3, TNFAIP3, TNIK, TOMM34, TPSAB1, TRIB3, TSC22D2, TSPAN4, TSPAN9, TTR, TUBA4A, UTP14A, WT1, ZMYND8

Gene list: EHHADH
